ECSIT
Homo sapiens, Harmonizome dataset CM4AI KOLF21J CRISPRi Gene Perturbation Atlas

ECSIT signalling integrator.  (NCBI Entrez Gene Database, 51295)

Set type: gene perturbation
Association: gene-gene perturbation associations by differential expression of gene A following perturbation of gene B
Measurement: gene expression by RNA-seq

Increased expression (236):
ERVW-1 PXT1 ARL5C APOH OSTN SERPINE1 ATP13A4 NR1I3 PKD1L1 C1orf141 CD300LF DIO1 PRDM12 MYADML2 RNF17 LRRN4 SLC5A7 CD226 TRPM1 THRSP SLC46A2 KCNF1 CD1D BSX TBATA
PTGER3 IFI6 TNFRSF19 WNT8B ANXA10 MRC1 PRR18 GPR179 IL17D LKAAEAR1 TSSK1B ZC3H11B SLC26A4 MYOT FAM81B GZMM RNASE7 OR2A12 SCRT1 SPAG8 SIM2 SPACA5 IL37 TPSD1 DDN
UNC13C HORMAD1 AKAP6 TM4SF1 PCDHB4 SPINK6 PLIN4 IGFL3 UPK3B SELPLG PDE6H SPOCK2 FAM167A NPAP1 SLC22A14 SLC22A11 TEX101 TRPV3 DEFB106B OR9H1 SLC23A3 PBOV1 SFXN3 RSPO1 EIF5B
ASB17 TAS2R31 FAM153A TBX22 SH2D6 CXorf65 CLEC12A CSNK2A2IP PRH2 B4GALNT1 RBM20 C3AR1 ITGB2 RPL37A PPP1R14D TEX19 IL1B SERPINA5 IFITM5 APBB1IP RHCG XRRA1 APOC4 RPL24 PDE4D
FLRT3 FAM240C MEPE C17orf113 CPN2 GLYATL1B DIPK1C SERPINB3 POU4F1 RNF227 SLN DERPC EFCAB12 NOP53 ALDH3A1 LRRC25 ITGAM HSPA8 SLC6A13 SLC11A1 KCNC2 CYBB CEACAM16 HCAR1 IL12B
SBSN ACKR1 POU3F3 DDX4 MT1A CHRM1 ASAH2 ZBED6 CD8B TEX38 MSANTD1 PLB1 NPPA CD5L F2RL3 TDRD15 MYL10 CPSF4L CRYBB3 AQP6 PIH1D2 KHDC1L CTAGE15 LRRC71 SOWAHD
KCNK9 KCNK4 IL17REL SPG11 CELA2A VAMP5 POLR1D CUL7 NOTCH4 EEF1AKMT2 PLA2G10 BLTP1 SDHAF3 BAG2 CCR5AS SCG5 MPHOSPH9 ATR KCNMB4 BCKDHB TPST1 FTO PDZD7 MON2 EEF1A1
SLC66A3 NUTF2 GOLGA8H PRRT2 RBM44 RPS18 REXO2 GFUS FTL SOX4 KIF5A S100PBP LYPLA1 METTL21A STEEP1 KMT2D CELF1 NOM1 GPR61 CZIB XRCC4 MEIG1 TGFB1 RPS19 RPL34
MAP1S CWF19L1 BCL2L1 ZBTB25 MALT1 RPL22L1 ZNF507 DDIAS PABPC1 SLC4A2 CPAP EIF4A2 GK RHOXF1 EIF4A1 COX5B TSPAN7 ESF1 PDZD2 S100A11 SSRP1 PDCD6IP APOC1 EPB41L4B PDHX
PSMC5 SUMF2 NPIPB4 MKI67 FBXL5 PRKD3 CHGB PMF1 FOSL1 LINC02610 RPS28

Decreased expression (115):
NME8, FLT3LG, MDH1B, ALOX12, SPACDR, NACAD, PLPPR4, PCED1A, DCAF12L1, TMPRSS11E, FOXP2, CCDC13, ZEB2, HORMAD2, PLK5, SHE, LGR5, GMFG, KLLN, NWD1, ACADL, SLC39A4, KCNMB1, SLC22A25, LCNL1,
HCRT, CSF1, NR1D1, TUBA4B, ENKUR, ACSL5, HTRA3, SLC22A31, CFAP73, ABI3, GBX2, CFAP61, S100B, IL36R, ISL1, MPND, PTP4A2, TDRD1, KPNB1, CACNB1, RPS6KA5, CPNE5, CCR10, ASB18, FAM217B,
IQANK1, ADAMTS4, ARHGAP19, AVEN, RND3, AGAP6, F11R, NRCAM, MAP7D2, PGBD4, JARID2, PPP2R5D, OR3A2, HHIP, RHOBTB1, WFDC10B, BLOC1S5, KRAS, CSPG5, TTC21A, FAM111A, SFRP1, TXNIP, ACTMAP, DOK4,
HLTF, SFT2D2, TMA7, AKIP1, HAPLN3, ZIC2, TARDBP, MLLT3, LRRTM1, EIF1AX, KIT, ROCK2, PDGFRL, MLLT6, FOXH1, EIF5, CFAP410, CDH4, MAFF, MIGA2, TRIM4, RBM7, FANCM, TMEFF2, UHRF1,
FGFR1, RANBP2, NOP2, NCOA6, C14orf132, ZIM3, ALOX12B, AZU1, SYPL1, IREB2, MAGEA4, SRSF3, LOC124902694, POC5, CR1L
